PIAS2
Homo sapiens, Harmonizome dataset CM4AI KOLF21J CRISPRi Gene Perturbation Atlas

protein inhibitor of activated STAT, 2. This gene encodes a member of the protein inhibitor of activated STAT (PIAS) family. PIAS proteins function as SUMO E3 ligases and play important roles in many cellular processes by mediating the sumoylation of target proteins. Alternatively spliced transcript variants encoding multiple isoforms have been observed for this gene. Isoforms of the encoded protein enhance the sumoylation of specific target proteins including the p53 tumor suppressor protein, c-Jun, and the androgen receptor. A pseudogene of this gene is located on the short arm of chromosome 4. The symbol MIZ1 has also been associated with ZBTB17 which is a different gene located on chromosome 1. [provided by RefSeq, Aug 2011] (NCBI Entrez Gene Database, 9063)

Set type: gene perturbation
Association: gene-gene perturbation associations by differential expression of gene A following perturbation of gene B
Measurement: gene expression by RNA-seq

Increased expression (244):
ARL5C, SERPINA11, GNLY, CRB1, MUC1, UGT1A6, PCDHB6, HGD, HES7, HES3, HORMAD2, DUXA, PI15, FBXL8, KLHL31, IL12RB1, LIPK, OR2A25, SPDYE6, GUCA1C, FABP9, GJA9, HLF, RHOXF2B, PDZD9,
OSR2, C9orf152, FABP12, LACTBL1, CX3CR1, DLL4, COPZ2, SLC37A2, TAS2R13, CTPS1, SLC10A5, TPSD1, UBE2U, BIRC3, GJB1, FFAR4, PAX6, SULT1A2, OPRL1, TNFSF13, GYPB, SPINT3, HCRTR2, TCAF2, SLC10A6,
CSNK2A2IP, DIPK1C, RTL5, DERPC, ALPG, PNMA8B, OTOF, FMO2, FOXN4, PDC, PDF, SPDYE9, H2AC1, H2BW2, CIMIP2B, LRRC8C-DT, ANKRD42-DT, MAP3K4-AS1, H3C13, RAMACL, SMIM45, LHFPL7, EZHIP, HOATZ, PLCZ1,
LMNTD1, ARHGEF38, ZNF575, DMBX1, NR1I3, AMHR2, GOLGA6L4, C3orf80, IL31RA, WNT11, FAM43B, C1QL3, GJD3, CCR3, IFIT1B, SAG, KHDC1L, STRN3, TAS1R1, SAMD15, IL1RN, ABHD15, VCX3A, S100P, VIT,
SYNE3, SCGB1A1, ANKRD62, TOPAZ1, TRADD, SPATA4, CPA2, KIF4B, IHH, FZD1, PAGE4, PRR15L, NUTM2D, AMER2, RSPH10B, WBP2NL, CERCAM, CHRM4, TDRD10, HSPB7, ADAM2, HCRT, RGSL1, LCNL1, OR56A4,
THTPA, RAD21L1, OR2M3, HAMP, RFX4, ANKRD63, RTBDN, KLHL41, A3GALT2, NPPA, DUSP26, HS3ST6, KAZALD1, CYP4Z1, DEFB134, PRCD, ART1, SERPINB8, KIF19, CPN2, PPP1R27, TMEM52B, SLC6A4, CXorf49C, ALDH1A2,
TTC24, SGSM3, KRTAP13-4, WFDC13, SIDT1, CFB, BTBD19, NLRP14, MYLK2, CCNI2, P2RX6, P2RX1, CD8A, EGR2, GRAPL, MAGEA10, KLK7, EPHA5, SIGLEC15, SLC34A3, ST18, TP63, TNS2, QRFP, SSX3,
ATP6V0C, PTAFR, SEMA4F, NRSN1, CEP57L1, ZNF37A, EPC2, EFHD2, TYK2, ANXA7, MROH9, NUCB1, PARP8, SELENOW, ZNF525, MINDY4B, BAAT, HLA-DPB1, ZNF358, TMEM123, GRIN1, SHC4, FBXW12, MADCAM1, ZNF879,
CHODL, CDK20, SLC25A15, SPC24, PARVB, XYLB, ZNF287, ARIH1, NUP62CL, PSTPIP2, PILRA, NSMF, PXDN, PSPH, RPUSD2, SDHD, GINS2, RFC2, DYNC2I2, BRWD1, PLCE1, POU6F2, NMNAT1, PHB1, CARM1,
APH1A, ACBD4, ECT2L, PRPF40B, ZNF446, PTBP2, GTF2B, TEAD3, CSDE1, TRPM4, NDUFB6, LRRC4B, CIAO3, SNF8, OLFM1, ZKSCAN8, SRGAP2, TBC1D20, RNF185

Decreased expression (113):
GRK4, GPR82, SPINK8, FAM168A, ISCA2, ZBTB2, GNA14, TOR4A, FOXO4, PROX1, PIAS2, TMOD1, MYH3, GPM6A, EBI3, TMPRSS11F, RGL4, GNRH1, PRDM16, CNDP1, SCIN, C17orf114, SLC39A4, ARSA, FNDC7,
UNC93A, PDE1B, AGA-DT, SMIM36, OVGP1, H2BC3, TERB1, SPAAR, TBC1D3L, TGM1, LAMP3, DNAJB13, NLRC3, CERS3, GALNTL5, IRGM, WFDC10A, PCDHA13, TMEM132E, ARGFX, EPB41L2, TMPRSS13, WDR72, VAMP5, ARMCX1,
HCCS, PCDHB15, SHISAL2A, SBK2, SETD6, NATD1, SEMA4G, NAPEPLD, PET100, PDS5B, FNDC3A, EPAS1, HTATSF1, GRN, TMED1, FSD1L, DNAJC4, SEZ6, CAMLG, LMOD1, SLC9A1, ALG13, ARID3B, SUMO1, BRIP1,
TMPO, SNRPB2, STX1A, ST6GALNAC3, GAL3ST4, GRPR, ZNF763, PTPRD, GLI2, ANGPT4, BSCL2, IFT70B, TXLNG, PGM1, PGD, NRG1, RPN1, D2HGDH, RGPD6, NGEF, ACE, CD248, MAF, SETD1A, GEM,
PSMD5, RPL34, PRMT3, KIAA1614, SYCE2, C1orf50, ERBB2, PLEKHM3, B9D1, EOGT, DHX32, IRX2, AKAP5
